Set: CGS-15943
Species: Homo sapiens
Database: Enrichr library LINCS L1000 Chem Pert Consensus Sigs
Set type: genes differentially expressed after treatment with a drug or compound
Resource: https://maayanlab.cloud/sigcom-lincs/#/Download

Up-regulated or higher (243):
MCUR1, FGF2, S100A8, THBS4, S100A12, F3, LRP8, NAMPT, GFPT2, SOWAHC, SLC20A1, WNT5A, PCDH9, DHDDS, TXNRD1, HMOX1, TGFBI, CEBPA, MCL1, ABCA1, ALOX5, IL11, KLF7, IL1R1, LGALS3,
CIDEC, GAP43, DUSP6, CX3CR1, CHIC2, ID1, DUSP4, NRCAM, ST3GAL1, MAP1B, SQSTM1, MT1M, ADAM12, PGD, MAFB, LRP1, GABARAPL1, LOX, TNFAIP6, SERPINB2, FAP, UGDH, KMT5B, REXO2, MYC,
TMPRSS4, FOXF2, CUX1, CLC, SPRY2, ABCA8, ABHD4, PLAUR, AP1S2, GCLM, MLLT11, CBR3, KLHL21, EIF5, CYP1B1, GNG11, UCHL1, IER2, MMP1, CTSL, SRPX2, CADM1, KEAP1, GOLGA8A, NRN1,
S100A9, MMD, RESF1, CEMIP, NQO2, F13A1, TGIF1, SYNM, SLC7A11, HSPA6, CSGALNACT1, DHRS3, PIR, INAVA, TXN, MAFF, NR0B1, S100P, FCGR3B, RAB5IF, CNPY3, DCLK1, IER3, CKAP4, SLC3A2,
NAV3, CHL1, CLEC2B, ZFAND5, RHOBTB3, ATF4, ASPH, CLCF1, PTX3, CDC42SE1, NPTX1, ANXA10, RUNX1, FOSL1, KLF6, TNFRSF21, NID1, SPHK1, MMP3, UPP1, DUSP5, CACNA1A, KCNE4, EGR3, CRK,
TIPARP, IL2RB, TMBIM1, PMEPA1, POPDC3, ABCB6, DDIT3, PPP1R15A, EVI2A, C1R, CHI3L1, PHLDA1, SMAD3, KYNU, CYBB, NQO1, LMO4, ITPR3, FOXO1, ALDH1A3, KDSR, RAP2B, GAS7, AKR1B1, SPEN,
SFRP4, S100B, CD300A, SQOR, GNLY, TNFAIP2, DLX2, CD55, SMOX, PSAP, LYZ, TALDO1, RCBTB2, STX1A, MSX1, TRIM16, AKR1C2, TRIB1, STEAP1, AKR1C3, TIMP4, CCNL1, ASNS, ANXA1, ALDH3A1,
EGR2, ABCC1, CXCL8, ATP1A2, JUND, PAMR1, PDGFRA, CDA, KDM7A, CEBPG, HBD, ABCC3, TSKU, MAFG, DLX5, IFRD1, AKR1B10, SV2B, CTSB, ANPEP, PERP, DCLRE1C, DDX21, TCN1, DKK1,
SLC2A1, RNF24, ADM, FOSB, AK5, AKR1C1, STEAP3, CYTH1, PRDX1, ADIPOQ, FPR1, SRPRA, SPOCK1, TNC, SETD1B, AIM2, PTGES, HSPA8, G0S2, GPX2, DNAJB1, NPIPA1, TIMM22, TF, PTPRZ1,
FZD5, SOX10, ITGA6, PLBD1, ZIC1, HSPA1A, EGR1, LRP10, SLC38A2, CD99, STC2, LHFPL2, ZNF586, CHAC1, LCN2, ATP9A, FTH1, GCLC

Down-regulated or lower (246):
PDCD4, ADGRF5, ENPEP, RPS26, ISYNA1, ACLY, CLIC5, COL4A3, ABCB1, BBOX1, SLC3A1, WWC1, CFB, ZG16, BCAM, POSTN, TJP3, GC, PAPSS2, GCAT, SKP2, CX3CL1, TUBA1A, PTGER4, SPINK1,
TYRP1, PDZK1, TIE1, CUTA, HIGD2A, CYFIP2, PKP2, CALML4, UNC13B, UQCR10, CST6, VRK1, PNMA8A, LSM5, APOLD1, ACP5, PAGE4, TPSB2, SQLE, EFNA1, NDUFAF3, ARHGAP29, ARL3, GSTA1, MXRA7,
SUGCT, GAS6, UGT2B17, FILIP1L, LGALS4, FDFT1, LSS, GBA3, LAGE3, HMGCS1, CXCL2, ECD, SREBF2, TPSAB1, ARHGDIB, EZR, IFT57, CDH1, TSPAN4, TNS1, CETN2, TMEM176A, MYB, FABP1, NDUFA3,
LIMA1, MT1E, CYB5B, NFIB, DES, PPP1R3C, MYO1D, SLC25A4, KRT18, MSMO1, SPARC, LIG1, SLC12A1, ASCL1, MAGEA6, TSPAN12, LLGL2, IGFBP2, IDH2, AMACR, SLC25A1, ALDOB, JUP, OGDHL, PIK3C2B,
DHCR7, PLEKHF2, DDC, RAB4A, CCN1, ACAT2, AHCY, JCHAIN, FABP6, NR2F2, SCD, CXCL14, ADIRF, POLG2, SH3BGRL, ALCAM, ALDH1B1, SLC2A6, ABAT, TIMM17B, CLDN3, PALLD, MSLN, SPAG6, BCHE,
MYCN, CNN3, PCP4, DPYS, FTO, ZNF185, PCCA, ALDOC, SLC4A4, P3H4, RAPGEF5, CYP51A1, TSPAN3, QPRT, PLA1A, FARP1, CKB, FASN, FAM162A, CRYBG1, PCK1, UGT2B15, SLC17A3, FDPS, DNAJC12,
CCDC198, DACH1, ADGRG6, MPC2, IFIT1, SLC12A2, RGS5, NPY1R, SLCO4C1, CRABP1, MGP, NSDHL, HSPA4L, MAGED2, IMPDH2, GBP1, ACSF2, NDUFC1, MSRB2, EHF, ARNT2, PCYT2, CD34, RNF43, ATOX1,
PBLD, MAGEA3, ISG15, GUCY1A1, REEP1, NDUFA7, CXADR, TNNT1, TOX3, HCFC1R1, PRSS12, MSMB, DCXR, CDH5, CRIP2, PLN, CYCS, CCND2, DDAH1, PFKM, FADS2, TM7SF2, DYNLT1, PRR15L, SLC39A8,
ESD, STK26, GPD1L, ISOC2, ARFIP1, ETNK1, SLC27A6, EPHA3, CRABP2, IFI27, KRT8, SPINT2, DHCR24, NIPSNAP1, IDI1, UQCRC2, UGT2A3, PEG10, COBLL1, IFITM3, TOX, COX17, MYL6B, REG3A, PODXL,
ANXA6, CDC42EP3, DCPH1, RAD51C, RLN2, MNAT1, TCF21, DPM3, PEX3, HSD11B2, MPC1, EDN1, ERG28, KMO, ZBED2, ZDHHC11, SYNGR2, A2M, NEDD9, SERPINI1, IFITM2
